Organism: Homo sapiens
Source: DSigDB
Evidence: expression signature from Connectivity Map microarrays

Down in HL60 cells (62):
ATR, POLR1G, DDX21, TMEM158, SLC39A14, ELOVL6, PRPS1, RRS1, PUS7, NOP16, TWNK, PALM2AKAP2, EIF4E, SLC19A2, LPL, CTPS1, GINS2, PUS1, SLC25A32, SRSF7, PNO1, PMS1, ZNF593, ADARB1, HNRNPA0,
SLC16A1, RFC3, SACS, EEF1E1, FTSJ1, BOP1, TYMS, RRP1B, NOLC1, ABCE1, RAN, SLC27A2, PSMG1, RRM2, SNORA56, DKC1, KANK1, RFTN1, HELLS, CCND2, TNS3, MIR664B, RGS16, RRP15, UNG,
UAP1, KIF21B, TFB2M, AGPAT5, SUB1, WDR3, CCDC86, PPAT, SYNCRIP, PFAS, ADGRA3, SOX4

Up in HL60 cells (32):
ANXA1, ANXA2, ATP6V1A, CCNG2, CLCN3, DDB2, FTH1, FTH1P5, GABARAPL1, GABARAPL3, GCLM, GSR, H2AC6, HCK, INPP4B, LXN, MARCHF8, ME1, NDFIP1, NQO1, OGA, PCLO, PGD, PHYH, PIR,
PREPL, RIT1, SQSTM1, TFEC, TMT1A, TRIM22, TXNRD1

Down in MCF7 cells (19):
- CBFA2T3 (CBFA2/RUNX1 partner transcriptional co-repressor 3)
- CCNE2 (cyclin E2)
- DTL (denticleless E3 ubiquitin protein ligase adapter)
- FUT9 (fucosyltransferase 9)
- H2AJ (H2A.J histone)
- HES1 (hes family bHLH transcription factor 1)
- HK2 (hexokinase 2)
- LYZ (lysozyme)
- P2RY2 (purinergic receptor P2Y2)
- PATZ1 (POZ/BTB and AT hook containing zinc finger 1)
- PCGF2 (polycomb group ring finger 2)
- PRR15L (proline rich 15 like)
- RGS16 (regulator of G protein signaling 16)
- SOX4 (SRY-box transcription factor 4)
- SRGN (serglycin)
- SYNCRIP (synaptotagmin binding cytoplasmic RNA interacting protein)
- TMT1A (thiol methyltransferase 1A)
- VDR (vitamin D receptor)
- ZHX2 (zinc fingers and homeoboxes 2)

Up in MCF7 cells (54):
ABHD4, MIR22HG, CD55, UGT1A5, GCLM, MDM2, UGT1A9, UGT1A10, UGT1A1, MIR22, ME1, TNFRSF10B, UGT1A7, PMAIP1, SESN1, AKR1C1, UNKL, TXNRD1, TRIM16, HSPA4L, CDKN1A, FAS, HSPA1A, CBR3, AKR1C3,
SLC7A11, GDF15, KRCC1, DNAJB1, GADD45A, ABCB6, UGT1A6, HSPH1, TUFT1, BANP, UGT1A8, P4HA2, UGT1A4, HMOX1, UGT1A3, MAFG, BTG2, FOSL1, RIT1, FERMT2, GCLC, FECH, CREM, AKR1C2, OSGIN1,
HSPA1B, KLHL24, DNAJB4, ANKRA2

Up in PC3 cells (1):
- HMOX1 (heme oxygenase 1)

Compound: etacrynic acid
